# CPC014 PC3 24H-BRD-K19220233-10.0

Organism: Homo sapiens
Source: Enrichr library LINCS L1000 Chem Pert
Set type: genes differentially expressed after treatment with a drug or compound
Resource: https://clue.io/

Up-regulated or higher (108):
IFT81 ERG KLK13 HSPG2 TAF6 IQCH ATP2A3 BBIP1 DTX2 MEIS3P1 HUNK NOX4 HNRNPA3 TP53AIP1 SPICE1 SHTN1 SULT1E1 TCF3 PDE4DIP LOC100508797 CLCNKB NRSN2 PRDM9 COCH UBAP2L
KDM4A APOBEC3A IL17RC HSPA1L QKI LAPTM5 IL22RA1 RTN3 LOC100507619 NR4A2 COX7C NBR1 CCND2 NUDT18 NRTN TAOK2 JUN INPP5D PNLIPRP2 TMEM161A ZFAND5 CYP2W1 KIF22 LDLRAP1 PAX8
NEU2 PRAMEF11 LHFPL6 TCP10L3 CYP1A2 KIF15 LDB3 MAP4K1 PATJ ITPR1 PPFIBP2 PTMA TALDO1 ANAPC5 DMWD BCL7C WFDC8 PTPRC ZKSCAN4 TCF12 AVEN ATOSB KCNJ1 SEC63 LTBR
RENBP ITGA2B NPAS2 L1CAM TM4SF1 HBB PRPSAP2 TMPRSS3 OGT MTMR7 PPIA ABCC8 NOX5 LOX TCF21 CPA2 ARHGAP33 CYP51A1 PRDM5 WSB1 KRIT1 NPM1 PIGF HUS1 POU3F2
CACNA1I TM9SF1 IFNW1 ITIH4 TAF1D ARHGAP19 CALU P2RY2

Down-regulated or lower (180):
ABCA5, ABCA6, ABCF1, ABCG4, ABHD2, ACACB, ACAD10, ACAT1, ACKR5, ACTB, ADAM10, ADAMTS2, ADCY10, AFM, AGBL2, AHNAK, AIM2, AKAP1, AKR1C1, AKR1C3, ALAD, ALPK3, AMACR, AMZ2, AP3S2,
APBB2, APEH, APOC1, APOE, APOO, AQP1, ARHGAP28, ARHGAP32, ARID4B, ARIH2, ARL1, ARPC2, ASXL2, ATG9A, ATP6V1D, ATPAF2, ATXN7L1, AURKA, B3GALT1, BAD, BGN, BICD2, BNIP3L, BTC, C2CD2,
C8A, CA12, CA7, CALM1, CALML5, CALR, CASP3, CCDC144A, CCHCR1, CCL18, CCL5, CCN2, CCT8, CD84, CD86, CDC25B, CDON, CENPM, CEP83, CES3, CFLAR, CHD9, CHIC2, CHMP6, CIAO3,
CNOT4, COG7, COL10A1, COPB2, COPS7A, COQ8B, CREB3L1, CRISP3, CTNND1, DAG1, DCC, DDX5, DHRS2, DHX9, DNAI2, DNAJC4, DNALI1, DNASE1L1, DOC2B, DSG2, DUSP3, E2F4, EBAG9, EDA, EED,
EEF1D, EHMT1, EIF2B3, ELF5, EML3, EPX, ESRRA, ESS2, ETFA, EXOC3, FBXO11, FGF20, FGFR2, FNBP1, FOLH1, FUBP3, GALNT2, GBP2, GFI1B, GIP, GNPDA1, GPR65, GRB10, GRIN2C, HAND2,
HDAC6, HDGFL3, HEBP1, HIF1AN, HIKESHI, HLA-B, HLF, HLTF, HNRNPH2, HROB, IFNA2, IKBKE, IQGAP1, JMJD6, KAT6A, KIF14, KLHL21, LHX1, LOC440434, LOC440792, LYRM1, METRN, MYL9, NGRN, NIPSNAP1,
NOP16, OARD1, OXCT1, PHGDH, PLS1, PRR7, PSMD2, PSME2, RAB11B, RAB3GAP1, RBM6, RECK, RHOV, SCP2, SLC25A14, SOX11, STAT3, STAT5B, SUPV3L1, SYNGR3, SYPL1, TATDN2, TBP, TIMP2, TNIP1,
TSPAN6, WASHC3, ZC2HC1C, ZNF451, ZNF586
